Clonidine (hydrochloride)_SK-MEL-2
Homo sapiens, Harmonizome dataset Tahoe Therapeutics Tahoe 100M Perturbation Atlas

Clonidine (hydrochloride) perturbation in SK-MEL-2 cell line (Tahoe Therapeutics)

Set type: drug perturbation
Association: gene-drug perturbation associations by differential expression of gene following drug perturbation
Measurement: gene expression by RNA-seq

Increased expression (100):
FMN1 FNDC3B MYH9 DCBLD2 PLEC ANKRD28 HNRNPA2B1 FRMD4A SIPA1L1 CTNNA1 IGF2BP2 MSN DST WWTR1 GALNT2 FMNL2 OSBPL10 RUNX1 ABL2 HSP90AB1 HIVEP2 NAMPT NEDD4L RNF145 ACTN1
AMOTL1 FLNA AFDN LINGO2 RAPGEF6 HUWE1 HSPA5 ZEB2 CHD1 EEF1A1 HDAC9 FRMD5 UBASH3B NAV2 AKAP13 ZFAND3 EP300 KLF7 TRIP12 CLIP4 TRIO FN1 RPL3 QKI AKT3
SPAG9 STAT1 PTPN12 SPTBN1 ST3GAL6 CENPF PITPNC1 KPNA4 CDK6 DYNC1H1 ANLN TPM3 PSME4 ATP13A3 KHDRBS3 SFPQ ACTN4 AHNAK DNAJB6 OGA MELTF TBL1XR1 SPRED1 ZBTB38 ABTB2
RNF213 ATXN1 IL1RAPL1 CORO1C ETV6 AKAP12 PPFIBP1 CTTN UBR5 CEMIP2 OPHN1 ZFAND6 MCL1 OGT HELZ HIF1A ANKRD11 OXSR1 KYNU LEF1 YWHAZ SMAD3 MAML3 HMG20B ADAM17

Decreased expression (100):
VIM, NLGN1, GAPDH, MT2A, LSAMP, RPL35A, RPLP1, TMSB10, RPS6, FTL, HSP90AA1, NRG3, VDAC1, PTMA, RPS8, RPS13, IMMP2L, SQSTM1, RPS3, RPLP2, RPL37A, ZBTB20, NDRG1, RPS12, RPL31,
FHIT, RACK1, TPT1, SERPINE2, RPS21, RPL12, HLA-B, RPL34, RPS29, ENO1, RPS24, TIMP3, SPARC, RPL9, RPL5, RPL38, PRAME, RPS23, RPS14, SERPINA3, RAB7A, YWHAB, GOLGA4, CADM1, KPNB1,
ENO2, LITAF, HMGA1, RPL37, PHLDA1, NAP1L1, TBCA, RPL36A, S100A9, IFI6, RPL23, RPL11, EIF1, RPS16, ATRX, RPS27A, RPL32, POLR2F, RPL30, RPL28, CTSD, SLC38A1, RPL36, SOX10, TOB2,
ACTG1, CDH13, RPL27, APOD, ZKSCAN1, RPL26, TAX1BP1, RPL19, SLC39A11, ROBO2, GNAI2, BCAS3, RPL13A, AKAP9, RPS19, SPDYA, HSPB1, RPS15, MARCKS, SLC25A5, NUFIP2, RPL27A, ENTHD1, MT1X, CHCHD2
